Gene set: levetiracetam 5284583 rat GSE2880 sample 2669
Species: Rattus norvegicus
Database: Enrichr library Drug Perturbations from GEO
Study: GSE2880
Set type: genes differentially expressed after treatment with a drug or compound
Resource: http://www.ncbi.nlm.nih.gov/geo/

Up-regulated or higher (201):
Uqcrh, Mtmr6, Rpl6, Ndufb4, Gpm6b, Rps16, Hpf1, Nap1l5, Rps20, Mrfap1, Rpl29, Ndufa6, Psmc5, Ubc, Cox4i1, Acyp2, Selenop, Rps19, Ndufs5, Resp18, Rpl32, mt-Nd2, Rnf14, Ppp1cb, Cox7b,
Cox7a2, Cisd1, Ubl3, Rpl26, Rpl13a, Tmsb4x, Snrpn, Gsta1, Uba3, Rps4x, Prxl2a, Pgpep1, Tpt1, Hspa5, Tsc22d3, Mt2, Ndufv2, Rpl21, Cox6c, Rps14, Hmgcs1, Fez1, Lrrc58, Nek7, Rpl24,
Ywhaq, Ywhae, Cycs, Bcas1, Cox6a1, RT1-CE12, Atp5pb, Rpl23a, Pja1, Scn4b, Hspa4, Map2, Rpl30, Rpl38, Ermn, Msmo1, Mtx2, Ap1ar, Ube2v2, Rpl37, Rps25, Rpl22l1, Cnp, Rpl34, Ppia,
Elmod1, Ythdf2, Nbea, Tspan3, Rps12, Rps3a, Rpl9, Rab1a, Uqcr10, Rps15a, Eef1b2, Laptm4a, Tuba4a, Ndufb1, Eif4a2, Skp1, Chchd2, mt-Nd1, Serinc1, Ktn1, Rps18, Hspa8, Scg2, Tmem50a, Ank2,
Selenof, Rpl31, Ptn, Trio, Acbd5, Nap1l2, Ctnnb1, Eml2, Ndrg2, Slc22a17, Chmp5, LOC503175, Eno2, Srp9, Gatm, Nucleolin, Rps8, Rpl27, Dhx9, Hspe1, Vmp1, Ywhag, Cacybp, Apod, Ptp4a1,
Pgk1, Dnajb9, Ndfip1, Tp53bp2, Dpysl2, Tmsb10, Pdhb, Ptges3, LOC679885, Ccdc47, Ids, Micu3, Tstd3, Rps27a, Rpl11, Rhoa, Itprid2, Rpl17, Rpl36al1, Pfdn2, LOC100362049, Taf13, mt-Cytb, Sypl1, Pbx3,
Tubb2a, Psmb1, Stmn1, Bex2, Gpr37, Vcl, Bnip3, mt-Nd3, Cst3, Plcxd3, Rps21, Mbp, Eef1a1, Swi5, Spry2, LOC100912222, Eef1a1l2, Serinc3, LOC257642, Tspyl1, Rtn4, Plp1, Serpine2, Morf4l1, Fam237a,
Plcl1, Fbxo3, Abhd3, Rapgef4, Vdac3, Vsnl1, Sub1, Snap25, Sparcl1, Ubb, Snrpel1, Mobp, Nefm, Sst, Sec23a, Hsp90aa1, Bend6, Slc38a2, Tma7, Ndfip2, Scd, Ciao2a, Psmc2, Gpm6a, Ldhb,
Rpl7

Down-regulated or lower (399):
Aars1 Abca2 Abhd16a Abi2 Acsbg1 Acsl6 Actb Actg1 Actr1a Adam11 Adgrg1 Agrn Agt Ahsa1 Aldoa Aldoc Ampd3 Anapc5 Anxa5 Ap2m1 Apbb1 Aplp1 Apoe App Arf1
Arglu1 Arhgdia Arhgef4 Aspa Atf4 Atp1b2 Atp5f1b Atp5f1c Atp5f1d Atp5f1e Atp5mc2 Atp5mk Atp5po Atp6ap1 Atp6v0c Atp6v0d1 Atp6v1a Atp6v1d Atp6v1e1 Atp9a Atxn7l3b Auh Bhlhe41 Bin1 Bsg
C1ql1 Calb1 Calb2 Calm3 Caly Camk2b Cand1 Cap1 Capn2 Capns1 Cbx6 Cd164 Cd63 Cdc37 Cdh22 Cend1 Cfl1 Ckb Ckmt1 Clk1 Clstn1 Cltc Clu Cnbp Cnn3
Copa Cops8 Cox5b Cplx1 Csnk2b Csrp1 Ctbp1 Ctnna1 Ctsb Ctsd Cxxc5 Dbndd2 Dbp Dctn1 Ddx17 Ddx39b Dennd5a Dhcr24 Disp2 Dmtn Dnm1 Dnpep Dusp26 Dusp3 Dync1h1
Dync1li2 Dynlrb1 Ednrb Eef1a2 Eef1d Eef2 Eid1 Eif1 Eif1b Eif3f Eif4h Elob Emc7 Eno1 Epb41l3 Fabp5 Fabp7 Fasn Fau Fgf13 Flii Fnta Foxj3 Fth1 Fus
G6pd Gabarapl2 Gap43 Gars1 Gcsh Gde1 Gdi1 Gdi2 Gfap Glud1 Gna12 Gnas Gng3 Gpi Gprasp2 Gpx1 Grina Gsto1 Gstp1 Hadhb HBA1 Hbb-b1 Hcfc1r1 Hdac11 Hexb
Hibadh Hmgn1 Hmgn3 Hnrnpl Hpcal1 Hprt1 Hras Hsp90ab1 Hsp90b1 Htr5b Ifi27 Igfbp7 Ilk Impdh2 Ina Insig1 Iqsec1 Iscu Itih3 Itm2b Itm2c Kars1 Klk6 Lamp2 Lingo1
Litaf Lmbrd1 Aatk LOC100360491 LOC100363838 Trnp1 LOC100912446 Ilrun Micos13 LOC363306 Shfl Kifbp Rnf130 LOC678880 Rpl37a-ps12 Rps2-ps42 Lrp1 Lrsam1 Lsamp Lxn Lynx1 Mag Maged1 Magee1 Mal
Map1a Map1b Mapk8ip3 Mapt Marcksl1 Matr3 Mfsd6 Mink1 Mlf2 Mllt11 Mog Morf4l2 Mrpl27 mt-Co1 Mtch1 Mycbp2 Myrf Napa Ncdn Ndrg1 Ndufa10 Ndufa7 Ndufab1 Ndufb10 Ndufs7
Nedd8 Nefh Nell2 Nnat Nop10 Npc2 Npdc1 Nptx1 Ca2 Ntsr2 Ociad1 Ogdh Olfm1 P4hb Papss1 Pcbp1 Pcbp4 Pcdhga1 Pcp4 Pcp4l1 Pcsk1n Penk Pfkp Phgdh Pink1
Pip4k2a Pja2 Plekhh1 Pllp Podxl2 Pon2 Ppib Ppp1r14a Ppp2ca Ppp2cb Ppp2r2b Ppt1 Prdx2 Prdx5 Prelid1 Prkar1b Prkcsh Prph Psap Psma7 Psmb7 Ptgds Puf60 Pvalb Rab28
Rab3a Rap1gap Rapgef2 Rbm42 Rbm5 C20h6orf136 Fmnl2 Dnaaf9 Meg3 Rhog Rnasek Rnf208 Rogdi Rpl23 Rpl28 Rpl35 Rpl41 Rpl8 Rplp0 Rps10 Rps23 Rps29 Rraga Rsrp1 Rtca
Rtcb Rtn1 S100a10 Sacm1l Sae1 Sap30l Saraf Sat1 Schip1 Sema6d Septin4 Septin8 Sgk1 Slc12a5 Slc17a6 Slc20a1 Slc25a1 Slc25a3 Slc25a4 Slc25a46 Slc2a1 Slc3a2 Slc45a1 Slc5a7 Slc6a1
Slc6a8 Slc7a11 Smyd2 Sncg Snhg11 Snrpd2 Sod1 Sptan1 Srpra Srrm2 Srsf2 Srsf5 Stmn2 Strn4 Stub1 Stx1b Stx7 Stxbp3 Suclg1 Sulf2 Sult4a1 Supt5h Sv2b Syngr3 Synj1
Syp Sytl2 Tacc1 Tagln3 Taldo1 Tbcb Tbce Tecr Tf Thtpa Tmbim4 Tmbim6 Tmem130 Tmem50b Tmx4 Tnk2 Tomm20 Tpp1 Tppp Tppp3 Trh Trim2 Trim35 Tspyl4 Ttc3
Ttc7b Ttyh2 Tuba1c Tubb3 Tubb4a Twsg1 Txn1 Uba1 Ube2o Uqcr11 Uqcrq Usp14 Usp54 Vcp Vim Washc2c Wdr6 Wscd1 Ywhab Ywhah Ywhaz Zc3h15 Zdhhc20 Zwint
